# CPC019 PC3 6H-trichostatin a-10.0

Organism: Homo sapiens
Source: Enrichr library LINCS L1000 Chem Pert
Set type: genes differentially expressed after treatment with a drug or compound
Resource: https://clue.io/

Up-regulated or higher (172):
VCAM1 AP2B1 TEDC2 CLCN7 EN1 PTPRF ACLY ADH5 COPS8 ITGB3 ARHGAP28 RETREG2 MAP3K4 ARHGAP22 PROS1 MRM1 NOTCH1 GLRX CCDC59 DDX52 DMTN C1QB NPTN NAXD TCP11L1
FUT1 ATP6V1G1 ARID1A CAPN9 GRK6 CDS2 ELK1 AQP4 CD33 BCL7C CYP51A1 KHDRBS3 AHCYL2 CA4 CLDN15 CTRB2 GABBR1 AP1S1 RASA1 OGFRL1 GTF2E2 POGLUT2 PNLIPRP2 SLC14A2 FNDC4
NABP2 IGHM MCOLN1 CEACAM1 C1orf35 CAPN10 DSG2 DICER1 APOE NPAS2 AKR1C2 THAP12 EDA IFNW1 APBB2 COQ8A PRCP FGF8 TMEM97 ST3GAL6 COL4A3 MTERF3 LILRA6 EMG1 WASHC3
GADD45A PTK2B REX1BD NPTX1 ARHGAP19 CCNA2 EHMT1 LRPAP1 CBFA2T2 ABR C10orf95 CCDC144A ABCC6 PLS1 ARL4C LAMA3 CD4 CCND1 CCKBR CRISP1 RARB FOSL2 GRM1 CREG1 GYG2
RELB EPOR APOA1 BNIP3 UBE2C NRSN2 NR2F6 CCND2 HTR5A H2AX CALD1 ABCC8 HSPH1 DNAH3 CYP2A6 BAP1 CTNNA1 PAGR1 AKR1C3 ARIH1 DAPK1 PMPCA TAF7L ARPP19 ALDH7A1
CHMP4A ISOC1 LEPR CACNA1D DST ADCK2 DAP AKAP9 DGCR8 ZNF586 BAX H4C4 COL1A1 CTSB AKAP8L ACADL DOCK2 ARHGAP33 KIF18B NEU2 APBA1 CORO1A MRPL33 DNMT3L DHRS12
ARL4D CA12 MPIG6B MAP4K1 HDAC6 CHRDL1 C1QA CCR3 C11orf71 ATF5 ATP6V1F GABRA6 ATXN2L CDO1 BMP10 CEP72 CACNA1F GNB5 CCNA1 GNAI3 VWA7 FBXO24

Down-regulated or lower (78):
- AASDHPPT (aminoadipate-semialdehyde dehydrogenase-phosphopantetheinyl transferase)
- ACTR5 (actin related protein 5)
- AGER (advanced glycosylation end-product specific receptor)
- AHSP (alpha hemoglobin stabilizing protein)
- APC2 (APC regulator of Wnt signaling pathway 2)
- ARHGAP25 (Rho GTPase activating protein 25)
- ARHGAP32 (Rho GTPase activating protein 32)
- ARHGAP44 (Rho GTPase activating protein 44)
- ARID5B (AT-rich interaction domain 5B)
- ARIH2 (ariadne RBR E3 ubiquitin protein ligase 2)
- ASGR1 (asialoglycoprotein receptor 1)
- ASXL1 (ASXL transcriptional regulator 1)
- ATP2A3 (ATPase sarcoplasmic/endoplasmic reticulum Ca2+ transporting 3)
- BAHCC1 (BAH domain and coiled-coil containing 1)
- BBIP1 (BBSome interacting protein 1)
- BBS4 (Bardet-Biedl syndrome 4)
- BHLHE40 (basic helix-loop-helix family member e40)
- BMP4 (bone morphogenetic protein 4)
- C10orf88 (chromosome 10 open reading frame 88)
- CASP3 (caspase 3)
- CCHCR1 (coiled-coil alpha-helical rod protein 1)
- CDK5RAP3 (CDK5 regulatory subunit associated protein 3)
- CHD3 (chromodomain helicase DNA binding protein 3)
- CISD1 (CDGSH iron sulfur domain 1)
- CLASRP (CLK4 associating serine/arginine rich protein)
- CROCC (ciliary rootlet coiled-coil, rootletin)
- CSPG5 (chondroitin sulfate proteoglycan 5)
- CYP1A1 (cytochrome P450 family 1 subfamily A member 1)
- DAXX (death domain associated protein)
- DDX3X (DEAD-box helicase 3 X-linked)
- DHRS2 (dehydrogenase/reductase 2)
- DKK3 (dickkopf Wnt signaling pathway inhibitor 3)
- DMAC2L (distal membrane arm assembly component 2 like)
- EED (embryonic ectoderm development)
- EHBP1 (EH domain binding protein 1)
- EIF4A1 (eukaryotic translation initiation factor 4A1)
- ELAVL1 (ELAV like RNA binding protein 1)
- ELF5 (E74 like ETS transcription factor 5)
- EPHB2 (EPH receptor B2)
- EXOSC4 (exosome component 4)
- FBXO28 (F-box protein 28)
- FHL2 (four and a half LIM domains 2)
- GABRP (gamma-aminobutyric acid type A receptor subunit pi)
- GABRR2 (gamma-aminobutyric acid type A receptor subunit rho2)
- GAPDH (glyceraldehyde-3-phosphate dehydrogenase)
- GNPDA1 (glucosamine-6-phosphate deaminase 1)
- HFE (homeostatic iron regulator)
- HLA-DMA (major histocompatibility complex, class II, DM alpha)
- HRH3 (histamine receptor H3)
- HROB (homologous recombination factor with OB-fold)
- HS3ST3A1 (heparan sulfate-glucosamine 3-sulfotransferase 3A1)
- IL4R (interleukin 4 receptor)
- JADE2 (jade family PHD finger 2)
- JMJD6 (jumonji domain containing 6, arginine demethylase and lysine hydroxylase)
- KDELR2 (KDEL endoplasmic reticulum protein retention receptor 2)
- LPGAT1 (lysophosphatidylglycerol acyltransferase 1)
- MAPKAPK2 (MAPK activated protein kinase 2)
- METRN (meteorin, glial cell differentiation regulator)
- MOG (myelin oligodendrocyte glycoprotein)
- MVB12B (multivesicular body subunit 12B)
- NRAS (NRAS proto-oncogene, GTPase)
- NUSAP1 (nucleolar and spindle associated protein 1)
- OXCT1 (3-oxoacid CoA-transferase 1)
- P2RY13 (purinergic receptor P2Y13)
- PAK6 (p21 (RAC1) activated kinase 6)
- PRDX6 (peroxiredoxin 6)
- RECK (reversion inducing cysteine rich protein with kazal motifs)
- RFX5 (regulatory factor X5)
- RLBP1 (retinaldehyde binding protein 1)
- RUVBL1 (RuvB like AAA ATPase 1)
- S100A13 (S100 calcium binding protein A13)
- SH3BP5 (SH3 domain binding protein 5)
- SLF2 (SMC5/6 complex localization factor 2)
- SYNRG (synergin gamma)
- TCERG1 (transcription elongation regulator 1)
- TMCO1 (transmembrane and coiled-coil domains 1)
- TRPV6 (transient receptor potential cation channel subfamily V member 6)
- TUBB6 (tubulin beta 6 class V)
